Genistein-20 mg/kg in Corn Oil-Rat-Liver-5d
Rattus norvegicus, Enrichr library DrugMatrix

Set type: genes differentially expressed in rat or human cells and tissues after a compound
Resource: https://ntp.niehs.nih.gov/drugmatrix/

Up-regulated or higher (262):
Abcb11, Abcb6, Abcc6, Acad8, Acadl, Acads, Acadvl, Acly, Acp2, Acsl4, Adh1c, Agxt2, Aif1, Aifm1, Akr1a1, Apcs, Apoa1, Apoa2, Apoc1, ARD1, Arf5, Arl1, Asgr2, Tat, Atp5f1d,
Atp5mc3, Avpr1a, Bckdhb, Bola1, C18h18orf32, C5h1orf210, C8b, Carhsp1, Cavin3, Cd14, Cd302, Cela1, Churc1, Cib1, Cisd1, Clk4, Clpp, Cmbl, Cog2, Col18a1, Col4a1, Copb2, Cops9, Copz1, Cox14,
Cox19, Cpb2, Cpn1, Cstb, Ctsl, Cuta, Cyb5a, Cyp2a2, Cyp2c22, Cyp2c6, Cyp2e1, Cyp3a18, Cyp4f6, Cyp7a1, Dctpp1, Ddc, Ddx1, Depp1, Diaph1, Dnajc15, Dnase1l3, Uox, Dnmt1, Dpagt1, Dram2,
Dus1l, Eef2, Eif2s1, Eif4a1, Eln, Emc3, Ephx1, Ephx2, Ethe1, Exosc4, F10, Fabp7, Fads2, Fahd2a, Fbxw5, Fcna, Fkbp11, Fmo1, Gadd45gip1, Gc, Gda, Ggh, Glyatl2, Gmppa, Gnb1,
Gne, Grpel1, Gsta3, Gstt1, Haao, Hand1, Hcfc1r1, Hprt1, HSD3B, Iah1, Immt, Itih3, Itpa, Ivd, Jtb, Khk, Lamtor4, Ldhal1, Lhpp, Lias, LOC679725, Lrp1, Lsr, Macrod1, Mat1a,
Mbl1, Mcee, Med25, Mgat1, Mgmt, Mgst1, Mif, Mrnip, Mrpl15, Mrpl16, Mrpl17, Mrps12, Mrps16, Mrps24, Mrps35, Mrps7, Mst1, Mterf4, Mvd, Myd88, Naxe, Ndufa10l1, Ndufa5, Ndufb11, Ndufb8,
Ndufs7, Nedd8, Nipsnap1, Nit1, Npc2, Nptxr, Nr0b2, Nr1h4, Nrep, Pah, Paxx, Pbld1, Pemt, Pfdn1, Pfkfb1, Pitpnb, Pmvk, Pnrc2, Polg2, Polr2i, Ppa1, Prdx4, Proc, Prodh2, Psma4,
Psma6, Psmb10, Psmb3, Psmb7, Psmb9, Psmc4, Psmd12, Psmd4, Psme2, Rab11a, Rab29, Rbm25l1, Rbm8a, Rdh11, Reln, RGD1564906, Rnf128, Rnls, Rpl10, Rpl21, Rpl6, Rpp25l, Rps10, Rps15, Rps19,
Rps20, Rps6, Rpsa, Rraga, Sar1b, Scarb1, Sdc2, Sdf2l1, Sdhb, Sec11a, Selenow, Serf2, Sf3b2, Shmt2, Sigmar1, Slc22a1, Slc22a7, Slc34a2, Sparc, Ssna1, Ssx2ip, St3gal6, Stap2, Stard10, Sub1,
Sult1e1, Taldo1, Tarbp2, Thnsl2, Timm13, Tmed10, Tmem126a, Tmem176a, Tmem205, Tmem223, Tmem256, Tmpo, Tnfrsf9, Tprg1l, Trappc6a, Tsku, Tst, Ttc1, Tuba1b, Tubb4b, Txn1, Txndc15, Ubl4a, Upb1, Uqcc2,
Use1, Usp3, Vkorc1, Vps25, Vps29, Vtn, Wbp2, Wdr12, Wfdc2, Xirp1, Xylb, Yipf1

Down-regulated or lower (338):
Ppp4r3a, Pon1, Cth, Sc5d, Auh, Asic3, Cib2, Rps17, Slc25a3, Uqcrh, Rpl23, Adora3, Cyp3a23-3a1, Hsd17b6, Eef1b2, Psma2, Serpina10, Dcxr, Rbp1, Rbbp7, Aadat, Timm10, Slco1a1, Gls2, Tnf,
Rps11, Atp5mc1, Srsf11, Vps51, Ldha, Tmem183a, Atp5mc2, Ehhadh, Ankrd13c, Kcna2, Glod5, Slc25a30, Tmem150a, Ddx6, Msmo1, Ugt2b15, Mgat4b, Ang, Tmem14c, Alb, Stac3, Rrp7a, P4hb, Pgk1, Thada,
Fgb, Zfp36l1, Cdv3l1, Lactb2, Rbis, Hrg, Trappc1, Rad23b, Tacr1, Prg2, Cox7b, Papss1, Popdc2, Pklr, Spp2, Mbd3, Adtrp, Bach1, Atp5f1a, Slc38a2, Capn15, Dapk1, Ebp, Cpt1a, Serp1,
Ctsc, Fmo5, Faap24, Hp, Tgoln2, Chst10, Acox2, Psmc1, Adipor2, Snrpel1, Ppif, Abcc2, Orm1, Gsr, Alas2, Sptbn1, Dmgdh, S100a9, Tmub1, Rpl35a, Xpo7, Tpt1, Hhex, Pecr, SULT1C1,
Snw1, RT1-Da, Ammecr1l, RGD1565157, Tln2, Sert1, Fetub, RGD1565889, Acsl1, Slc22a18, Pgap6, Cd63, Bcap31, Hsd3b7, Rpl12, Crot, Syvn1, Nupr1, Ugdh, Nudt4, C4bpa, Atp5f1c, Vegfa, C9, Icam1,
Pdia4, Sypl1, Chchd3, Aldh3a2, Tsc22d1, Dynlt3, Fbp1, Fads1, Rps8, Ccl6, Tmed2, Fam120a, Med1, Dusp2, Akap4, Serpina3m, Cxcl12, Perp, Chpt1, Mmp2, Baat, G0s2, Gdi2, Agt, Mpc1,
Ndufv2, Serpina3c, Enpp3, Psme1, Bkgd, Akr1c14, Cyp2c11, Apoa5, Fmo3, Napa, Clpx, Ibsp, Acox1, Txnip, Tnfaip1, Tars1, Selenop, Acaa2, Rpl29, C1qc, Gstt3, RGD1309362, Gucy1b2, Vdac2, Lcat,
Asgr1, Gjb1, C1s, Eci3, Csad, Gsta2, Slc25a20, Hspa5, Slc2a2, Slc37a4, Rida, Pgrmc2, Dstn, Nr1h3, Mrps5, Slc27a2, RGD1561181, Lypla1, Ugp2, Rai14, Glul, Hspe1, Mxd4, Echs1, Ei24,
Slpi, G6pc1, Ybx1, Ces1c, Acadm, Katnbl1, Lman1, Nlgn2, Tcp1, Selenof, Phb2, Pcbp1, Prdx1, Aldh6a1, Fth1, Hspa8, Sdhd, Rnf130, Tm4sf4, Plpp3, Stard7, Ndfip1, Ndufb7, Hnrnpf, LOC120102456,
Rfk, Map2k5, Id2, Pgrmc1, Pon2, Pyroxd2, Pabir1, Pnp, Pdia3, Cyp51, Gk, Mgat3, Smad5, Dhtkd1, Ece1, Ssr3, Sult2a1, Uqcrc2, Pacc1, C10h5orf15, Cops2, Pcca, UGT1A6, Inhbe, Prph,
Tmbim6, Itih4, Herpud1, Lamp2, Cp, Cltc, Eif5, Gclc, Gnpnat1, Os9, Timm8a1, Scn4a, Zc3h15-ps3, Dgat2, Mrpl18, Adi1, Apoe, Hsd17b12, Mag, Slc25a25, Atp5mf, Smpd1, Osgin1, Vmp1, Dpys,
Stt3b, Hnrnpm, Cxxc5, Fyttd1, Cdo1, Rps3a, Sult1a1, Ghdc, Maob, Ca3, Btf3, Notch2, Rnase4, Serpina3n, Rarres2, Tfrc, Csrp1, C5l1, Plg, Pts, Rtcb, Hibadh, C3, Mdh2, Slc16a1,
Psmd2, Kmo, Rcl1, Rpl32, Etfb, Serpind1, Hsd17b2, Aox1, Hmgcs1, Pccb, Esd, Hmga2, Enpp1, Ahcy, Atp2b1, Cox5a, Canx, Pxmp2, Mtarc2, Psmb4, Lyz2, Azgp1, Mlycd, Hadhb, Hao2,
Gbe1, Gstm1, Decr1, Fabp1, Cycs, Pigr, Akr1d1, Rdh16, Comt, C4bpb, Pck1, Ran, Insig2
